# PDZD11

Organism: Homo sapiens
Source: CM4AI KOLF21J CRISPRi Gene Perturbation Atlas, Harmonizome

Up-regulated genes (273):
ABCA10 ABCA13 ABCB11 ABCD2 ABLIM3 ACSL5 ACSL6 ACTR3B ADCY4 ADGRD1 AGAP2 AGR3 AMIGO3 ANGPTL3 ANGPTL7 ANKRD7 AOC1 ARHGAP30 ARL14EPL ARPC4 ASIC1 ATAD3A ATPAF1 BTBD18 C11orf42
C11orf86 C1orf87 C2CD2 CACNG5 CASQ1 CCDC110 CCDC73 CCDC83 CCER2 CCNJ CCR3 CD52 CFAP107 CFAP65 CHTF8 CISH CITED4 CLEC4A CLEC4G CORO6 CPAP CRB1 CRELD1 CRYZL2P-SEC16B CSDC2
CSMD1 CTAGE9 CTXND2 CXCL1 CXCR6 CYP2A6 CYP4B1 CYP4F12 DCAF12 DDTL DMP1 DSC1 EMD EMP1 ERAP2 ESPNL ETV7 EXTL1 F2 F2RL1 FAM25A FAM43B FBLN5 FBP2 FCRLB
FGF16 FGL1 G6PD GABRA1 GANAB GCKR GDF5 GIT2 GJA5 GJC2 GLMN GNAT1 GNB3 GOLGA5 GPAT2 GPR155 GPR37L1 GPR61 GPR75 GRIA2 H2AC4 HAS1 HBD HCN2 HES2
HES3 HJV HPRT1 IGIP IL11RA IL22RA1 IL4I1 INCENP INMT IQCF1 IRX1 ITPR2 KCNV1 KRTDAP LHX5 LIN7C LMO1 LMOD3 LNX1 LOC124901449 LRRC10B LRRC31 LRRC39 LRRC56 LY6G6D
LY86 MAP4K4 MAPKAPK5 MED29 MEIS2 MESD MICALL2 MIXL1 MROH5 MS4A6E MST1 MUC6 NAGPA NCAPD2 NCMAP NIPBL NKD2 NKX2-6 NLRP2 NME5 NPIPB8 NPR3 NR2F2 NRG2 NRIP2
NRROS NT5C1A ODAD4 ODF1 OR2A14 OR2AG2 OR51I2 OR52P1 OR6F1 OR9H1 OVOL1 P2RY8 PAPSS2 PBOV1 PCDHA8 PCDHGA7 PCDHGB7 PDCD1LG2 PDILT PDK4 PITX2 PKD1L1 PLA1A PLCZ1 PLIN1
PLXDC1 PNRC2 POTEI PPARGC1A PPEF1 PPP1CC PPP1R3C PRDM1 PRDM6 PRKAR1B PSD PSENEN PSTPIP1 PTPN7 RAD51AP2 RANBP3L RASGRP3 RBMX RNASE1 RNASEL RNPEP ROPN1B RORC RPGRIP1 RSPH6A
S1PR5 SAP25 SBK2 SCD5 SCG2 SCIMP SCN7A SDR39U1 SDR42E2 SDS SGCG SGTB SH3TC2 SLC16A5 SLC2A4 SLC31A2 SLC35G2 SLC38A3 SLC6A2 SLC9C2 SMKR1 SMPD1 SMPD2 SMTNL1 SOX7
SPATA4 SPINK6 SPMIP4 SPTLC3 SSX2IP STAMBPL1 STX11 SVOP SYCP1 SYT15 TBX10 TCN1 TENT5D THTPA TM4SF19 TMEM131 TMEM132E TMEM176B TMEM215 TMEM272 TMPPE TMPRSS11A TMPRSS3 TNMD TOMM20L
TRAF1 TRHR TRIM73 TSLIG3C TTC36 TUBA3D TUT4 UBA7 UBE3D UBQLNL VSTM1 VSTM5 WIPI2 WNK3 ZC3H11D ZMIZ1 ZMYND8 ZNF382 ZNF414 ZNF497 ZNF772 ZNF831 ZPBP
